Organism: Homo sapiens
Source: Harmonizome dataset Carcinogenome Chemical Perturbation Carcinogenicity Signatures
Set type: small molecule perturbation
Association: gene-small molecule perturbation associations by differential expression of gene following small molecule perturbation
Measurement: gene expression by L1000 assay

Increased expression (39):
- TXNRD1 (thioredoxin reductase 1)
- NUCB2 (nucleobindin 2)
- ABHD4 (abhydrolase domain containing 4, N-acyl phospholipase B)
- ABCB6 (ATP binding cassette subfamily B member 6 (LAN blood group))
- UGDH (UDP-glucose 6-dehydrogenase)
- CTSL (cathepsin L)
- RFNG (RFNG O-fucosylpeptide 3-beta-N-acetylglucosaminyltransferase)
- NUDT9 (nudix hydrolase 9)
- MVP (major vault protein)
- CBR1 (carbonyl reductase 1)
- SFTPB (surfactant protein B)
- TRIB3 (tribbles pseudokinase 3)
- PCK2 (phosphoenolpyruvate carboxykinase 2, mitochondrial)
- CDC45 (cell division cycle 45)
- DIPK1A (divergent protein kinase domain 1A)
- AXIN1 (axin 1)
- MTHFD2 (methylenetetrahydrofolate dehydrogenase (NADP+ dependent) 2, methenyltetrahydrofolate cyclohydrolase)
- PTK2 (protein tyrosine kinase 2)
- CEBPD (CCAAT enhancer binding protein delta)
- SLC25A46 (solute carrier family 25 member 46)
- NPDC1 (neural proliferation, differentiation and control 1)
- EIF4EBP1 (eukaryotic translation initiation factor 4E binding protein 1)
- CCP110 (centriolar coiled-coil protein 110)
- ECH1 (enoyl-CoA hydratase 1)
- MAST2 (microtubule associated serine/threonine kinase 2)
- MCM3 (minichromosome maintenance complex component 3)
- SQSTM1 (sequestosome 1)
- TWF2 (twinfilin actin binding protein 2)
- WDR7 (WD repeat domain 7)
- PRELID3A (PRELI domain containing 3A)
- MMP24-AS1-EDEM2 (MMP24-AS1-EDEM2 readthrough)
- MBNL1 (muscleblind like splicing regulator 1)
- CLPX (caseinolytic mitochondrial matrix peptidase chaperone subunit X)
- CLNS1A (chloride nucleotide-sensitive channel 1A)
- PEX11B (peroxisomal biogenesis factor 11 beta)
- YIPF3 (Yip1 domain family member 3)
- FOXO4 (forkhead box O4)
- RAB21 (RAB21, member RAS oncogene family)
- MEST (mesoderm specific transcript)

Decreased expression (55):
ST6GALNAC2, CDC20, SLC35F2, CDK1, PSRC1, PLEKHJ1, TOP2A, CCNB2, PPP2R5E, CCNA2, MELK, SUV39H1, YKT6, PLK1, LDHD, DHRS7, FABP5, CASP3, SLC25A13, UBE2C, ID2, AURKB, GTF2A2, DLGAP5, SESN1,
CCNB1, LSM6, MAP4K4, UBE3C, DCK, GRWD1, BIRC5, PGAM4, POLE2, VAT1, MSX2, CHEK1, AKAP8, RPIA, POLR1A, ID3, DBF4, LBR, MTA1, EGF, KIF14, TUBB6, FIRRM, SLC13A2, NLRP2B,
HDAC2, GLOD4, ZNF274, MYBL2, ZNF586

Gene set: CRCGN009_HEPG2_24H:C01
tetrakis(hydroxymethyl)phos-phonium chloride 40.2 um perturbation at 24 h in HEPG2 (Carcinogenome)
